Gene list: GSE123401 2 V 0 PALBOCICLIB MOUSE
Species: Mus musculus
Database: Enrichr library RummaGEO DrugPerturbations 2025
Study: GSE123401
Set type: genes differentially expressed after treatment with a drug or compound
Resource: https://rummageo.com/

Down-regulated or lower (5):
Exosc6, Igll1, Ppp1r16b, Rag1, Vpreb1a
